C1ORF106
Homo sapiens, Enrichr library LINCS L1000 CRISPR KO Consensus Sigs

Set type: genes differentially expressed after knockdown, knockout, mutation or overexpression of the named gene
Resource: https://maayanlab.cloud/sigcom-lincs/#/Download

Up-regulated or higher (245):
RETREG1, CLPP, TSPO, CTSD, ZNF444, MVP, RUNX1, RELB, FNDC3B, DNAJB2, JUND, POLD4, NECTIN2, RRS1, NDRG4, SIRPA, SPRY4, CXCL14, U2AF1, S100A9, CRYAB, OXTR, STC1, SEMA3B, LGALS3BP,
CCND3, UBE2S, POLR2E, SULT1A1, RRBP1, MALT1, UCP2, TIMP4, MYOF, TLE5, CSNK1E, TENT5A, VLDLR, LGALS4, RFC2, PLK2, ATP5F1D, PFKFB3, NR4A2, EIF3A, ATP1A1, LARP1, RGS4, POLR2I, CTSE,
COLGALT2, KLF6, PLPP2, CX3CR1, CEBPB, KCNK12, IL32, STUB1, FABP7, ASS1, PNMA2, ZYX, CD74, TAP1, RBCK1, DYNC1LI2, PGGHG, IPO13, PHLDA2, HLA-F, TRAF3IP2, LYZ, SORBS3, PRUNE2, IER5,
SPRR3, LCN2, ZFP36, TGFA, CD14, SLC2A3, HSPA1A, DHRS2, ALAS1, NRCAM, MSLN, SLC38A1, AURKB, MYBPC2, MRC2, YEATS2, LIPG, CNPY3, SPATA20, FN1, ACTN4, CDV3, DNAJA3, PYCARD, CORO1A,
MYC, ADM, PTPRK, ECM1, ETFB, CCNL1, EXOC7, MX1, PLOD3, LONP1, PIM1, ALDH3B2, TIMM22, KLK11, IRAK1, TFF1, CRABP2, MAP7D1, ERBB3, EPS8L2, ISG15, GTF3C1, PIEZO2, CA12, TNFRSF12A,
RGS16, COL9A2, BST2, ANKRD11, ANGPTL4, CHAC1, ARFIP2, THBS4, MAST4, MYH14, HACD1, TSEN34, KLK10, FLII, BMP2, LYN, NSG1, FLOT1, FRS2, SLC39A14, RAB15, OPHN1, ZNF395, BRD4, P3H2,
HLA-B, CBS, TCN1, CLTB, G0S2, PXDN, SBNO2, CAPN15, EHD2, RHBDF2, IGSF1, TNIP1, TKT, DENND5A, SLC67A1, ZNF580, EPHA2, S100A11, CXCL8, SNX7, PLIN3, HSPA6, FBN2, ACADVL, SPRED2,
CA2, ABCF3, NINJ1, CDKN1A, HMOX1, HSPB1, SPP1, POR, INPPL1, PLXND1, SHB, AACS, INPP4B, S100A8, JMJD6, ALDH3B1, PLEKHJ1, BAX, TRIP6, ABLIM1, HIGD2A, HLA-C, MICAL1, LRP4, POSTN,
HBEGF, MBOAT7, PPP1R15A, ITGAM, TCIRG1, AK1, ALOX5AP, MGAT4B, STK38, TGFB1, ETV5, INSR, C3, NOP16, ZMYND8, CRK, OLFML2A, PIEZO1, BCL3, ZNF91, FCGBP, ARHGAP32, PLBD1, TFF2, AP3D1,
SQSTM1, TNFRSF10B, PSMD2, PDZK1IP1, NCOR2, MBP, EIF4H, HERC6, SH3BGRL3, ITGB2, TUFM, SERPINB2, PTPRE, DDX21, S100A12, LYPD1, PRKACA, ENO2, HSF1, SLC2A6

Down-regulated or lower (244):
ACKR1 ACP5 ACTA2 ADAMDEC1 ADH1B ADH5 ADIRF ADO AGR2 AKAP7 ALCAM ANKRD49 APOBEC3G AQP1 ARHGAP29 ARL4A ARNT2 ASF1A ATF1 ATP8A1 ATXN1 AZI2 BAG2 BANK1 BMI1
BNIP3 C1D C4BPA C7 CAPZA2 CCL18 CCL19 CCNA2 CCNE2 CD40 CD48 CD52 CD69 CDC42EP3 CEACAM6 CENPU CEP57 CETN2 CHEK2 CHMP5 CHN1 CKS1B CLDND1 CLEC3B CLIC2
CLMN CLU COCH COL14A1 COL4A3 COMMD10 COMMD8 COPS4 COXFA4 CPA3 CPOX CPS1 CREB3L2 CSTA CXCL13 CYP1B1 DBF4 DCK DCN DCXR DDHD2 DKK1 DMAC2L DMBT1 DNAJC15
DNASE1L3 DRC9 DTL DUT EAPP ECI2 ECM2 EFEMP1 EFHC2 EGR2 EIF1AY ELF5 ENPP2 ENPP4 FAM3C FASTKD3 FBXO11 FGF13 FGFR2 FGFR3 FKBP1B FRZB FXYD3 GALNT12 GLUD1
GNG11 GOLGA7 GPM6A GPM6B GRB7 GTF2H5 HERPUD1 HMGB2 HNMT HOXC6 HSD17B6 ID4 IGF2BP3 IL1R1 ILF2 ITGAE ITGB3BP JCHAIN KDM5D KMO KRT19 KRT5 LANCL1 LIPT1 LMO4
LPAR1 LPXN LUM MAD2L1 MAF MBIP MDFIC MFF MGP MS4A1 MSMB MYO1D NAP1L3 NDN NDP NEK2 NIPSNAP2 NME5 NPR3 NPY1R NSL1 NUP43 NXT2 OSBPL8 P2RY14
PAQR3 PDCD10 PDE2A PDGFRA PENK PEX2 PFDN4 PFDN5 PID1 PLA2G7 PLAGL1 PLAU PLEKHF2 PLPPR1 POLE2 PPA2 PPP2R3C PPP3CA PRIM1 PSMA2 PSMA6 PTGDS PTGIS PTK2 RAB38
RACGAP1 RAD51AP1 RAMP1 RAPGEF5 RBM3 RBX1 RNASE1 RPA3 RPS4Y1 RPS6KA2 S100A2 SAMSN1 SAP30 SAR1B SCGB1A1 SCGB1D2 SDHAF3 SEC23A SELENOF SETMAR SFN SFTPA2 SGMS1 SHLD2 SKP2
SLC15A2 SLC30A1 SOCS5 SORBS2 SPA17 SRC SSBP2 ST6GALNAC5 STAP1 STK17A STK26 SYT1 TBL1XR1 TBPL1 TBX3 TFPI THAP12 TMED7 TMEM100 TMEM106B TMEM14B TMEM158 TMEM267 TMSB15A TMX1
TOX3 TSPAN6 TSPAN7 TTC33 TTK TXNDC9 UAP1 UBE2D1 UBE2E1 VRK1 WASHC4 YTHDF3 ZBTB18 ZCCHC10 ZNF184 ZNF226 ZNF267 ZNF652 ZNHIT3
